G-Quadruplexes Upstream Reading Frames GSE105082 2
Homo sapiens, Enrichr library RNAseq Automatic GEO Signatures Human

Study: GSE105082
Set type: genes differentially expressed between conditions of a GEO RNA-seq study

Up-regulated or higher (250):
PTPN14, SCARA3, ADGRB2, PEG10, GOLPH3L, LRRC28, EGLN3, ADGRL1, CSTB, SCN1B, TRAPPC9, MYORG, WDTC1, SMPD1, MAPRE3, BDNF, GREB1L, PDE2A, SAP130, LMTK1, DRC2, CLSTN2, MINK1, CH17-5A7.1, SPMIP4,
ZNF358, FAM124A, FAT4, OGA, ARMH3, CORT, FRMD5, C1orf226, AHRR, UBE2R2, ERG28, GDF15, SATB1, CYFIP2, MINDY1, PIM1, SHROOM3, C1QTNF3-AMACR, CBX5, YPEL3, RTN2, PITPNM2, BCLAF3, EPB41L1, LAMB3,
KLF4, ZNF609, CPEB2, LUZP1, AUTS2, RBPMS, FAM234A, CXXC5, SYBU, RGL1, IRS1, CRMP1, ANKRD13C-DT, ADAR, RIMS4, SLC6A9, CPVL, ANKRD13B, ABTB1, MEOX1, BTG1, PLXNB1, TP53INP2, FRY, TTLL5,
PHLDA1, RAB13, RCOR3, SLC67A1, ZNF362, SCARA5, IHO1, PDGFRB, GABARAPL1, KMT2C, H6PD, POLH, GALNT4, CLSTN1, SEMA4B, ADGRG1, ASTN2, PEAK1, SGPL1, LAMB2, FAM168A, ABCC5, TCF7L2, PSKH1, CITED2,
CD70, TBC1D8B, SYNE1, RAB5B, SIPA1L1, PUM2, CDK18, MUC16, GADD45A, ZER1, FSIP2, ALDH3B1, PAK6, GGT1, BTN3A3, FDFT1, SIK3, LTBP2, DCLK2, UBXN2B, MMP24, JPH3, OTUB2, NPC2, PKDCC,
CPZ, ADAMTS5, RP11-392E22.9, CD160, TBC1D2B, RNF38, ST7, PIGCP1, CNKSR3, PCLO, ATP6V0A1, TINCR, ABHD4, NBPF4, TRIM62, SUSD6, EMSY, YAP1, TPRG1L, ESR1, ABHD2, ANKRD18B, PEA15, RAPGEF4, NBPF20,
NDRG1, SSBP3, GRIK2, HERC6, KRT8P49, C1orf198, MCOLN3, MAOB, BEST1, MBNL3, SLC44A2, ZNF280C, PIK3C2B, RP11-177C12.1, GTF2IP13, LPIN1, KCNAB1, CRACDL, KANSL1, CASKIN2, SH3RF2, NEBL, INPP5J, OLFML2A, MAP3K9,
BCAM, GTPBP2, PDLIM1, RBMS2, LRP1, TSPAN2, LRRC37A17P, NPAS1, HPD, GDPD5, MRC2, MFGE8, APOBEC3C, PHF21A, TRAPPC1, SCD, ZNF219, NR2F1, GSTM4, MAPK7, RBFOX2, SCAMP5, RRAGC, TMEM94, DCP1B,
SYPL1, FIGN, CELSR2, SNPH, IQGAP1, F8A1, FN1, CLU, MFSD6, ZFAND3, FBXO10, IL2RB, IGSF10, DNMBP, LAPTM4A, KLF7, SSH2, AHNAK2, HSPG2, TNFSF9, HMCN1, FOXO1, FGD3, ZNF532, SCUBE1,
REP15, FBXO2, NONOP2, FOLR1, FARP1, FOXN3, TIMP3, GPR137B, PPP1R21, EXOC6B, ERAP1, FLG, EMP1, PLD3, USP30, ONECUT2, E2F7, MAP3K12, MOV10, ACSS1, ROR1, ZNF503, SIK2, ATOSA, ANKRD36BP1

Down-regulated or lower (250):
AC008132.13, AC019109.1, AC073900.4, ACSL4, ACTL8, ACTR6, ADI1, ADSL, AFMID, AK2, AKAP8, AKIP1, ALKBH2, ALYREF, ASB13, ATCAY, ATG101, B9D2, BIRC5, BNIP1, BORCS8, C2CD2, C9orf40, CARD8, CASP14,
CASP3, CASP7, CBR4, CCDC141, CCDC34, CCDC59, CCDC77, CCNF, CD163L1, CD226, CDC25A, CDRT4, CEP43, CETN3, CH507-9B2.5, CHCHD3, CHMP3, CINP, CLTB, CMSS1, COA5, CRADD, CRLF3, CTD-3105H18.14, CTDP1,
CYP1B1, CYP2B6, DDIT4, DGKQ, DNAH10OS, DNAJA1, DNLZ, DPCD, DUSP23, DYNC2I2, EBNA1BP2, EDEM1, EEF1A1P42, EIF1AXP1, EIF2B3, EIF3I, EIF4A1P2, ELFN1, ENC1, ENKD1, EPGN, EPS8L1, ERG, EXOSC4, EXOSC6,
FAM86C2P, FBXO8, FKBP4, FLT1, FO538757.1, FZD3, GALNT2, GAN, GCLM, GEMIN6, GINS1, GON7, GRPEL1, GTPBP4, H2AC4, H2AC8, H2BC10, H4C2, H4C9, HILPDA, HMGB1P39, HOMER3, HSBP1L1, HYI, IER3,
IGSF1, IL6STP1, INPP5A, IPPK, ITPA, KRT18P38, LA16C-431H6.6, LIN52, LRRC47, LSM6, LY6K, LYAR, MAGEA3, MAGEA6, MAGT1, MBP, MEFV, MGC2752, MLKL, MLYCD, MRFAP1L1, MRPL17, MRPL33, MRPS12, MRPS21,
MT2A, MTR, MXRA8, NDUFA1, NKAPD1, NKX6-2, NOP16, NOTCH2, NOX4, NQO2, NT5E, NUDT2, NUDT8, ODF2, OSGIN2, OTUD4, P2RY11, PDCD2L, PDCD5, PHB1P9, PHF5A, PIGBOS1, PIGW, POGLUT3, POLE3,
POLR1G, POLR3F, POMK, PRKAR2A, PSMA3, PSMD13, PSMD7, PSMG4, PSRC1, PTRH1, RAB5IF, RABEP1, RABEPK, RALBP1, RND2, RP1-292B18.1, RP11-124L9.6, RP11-175P19.2, RP11-244J10.1, RP11-267J23.1, RP11-298I3.5, RP11-48B14.1, RP11-598P20.3, RP11-685B14.1, RP11-69L16.5,
RP11-83J16.1, RP3-461F17.3, RP5-859M6.1, RPL17P50, RPL23AP58, RPL23AP74, RPL5P22, RPL9P18, RPP40, RPS2P32, RPS2P7, RPS3P6, RPS4XP6, RPSAP69, RRAD, RRP1, RTF2, RUVBL1, SAT1, SERINC3, SERPINB3, SET, SHLD2P1, SLC12A7, SLC1A1,
SLC22A4, SLC39A9, SLC4A1, SLC5A2, SLC71A2, SLIRP, SMKR1, SMN1, SMPD2, SNAPC1, SOCS3, SOWAHC, SPA17, SPC24, SPECC1L-ADORA2A, SPRING1, SQOR, STX2, STYXL2, SUDS3, SURF2, SVOP, TATDN3, TCF4, TDP1,
TFB2M, TIMM29, TMED7-TICAM2, TMEM231, TNFRSF10A, TRMT10A, TSR1, TUBA4B, TYSND1, UBE2S, UBE3C, UHMK1, UQCC5, VAMP8, VCF2, WARS2, WDR76, WHR1, ZBTB3, ZBTB42, ZNF239, ZNF26, ZNF492, ZNF784, ZNHIT2
